Set: BB-79-AG41_0.01uM
Species: Homo sapiens
Database: Harmonizome dataset NIBR DRUG-seq U2OS MoA Box Gene Expression Profiles
Description: Dose=0.01uM, Nvp-bbd130, Phosphatidylinositol 3-Kinase (PI3K) Inhibitors targeting AKT1, AKT2, PIK3CA, PIK3CD, AKT3, PIK3CB (Novartis, 11751126)
Link: https://pubchem.ncbi.nlm.nih.gov/compound/11751126
Set type: drug perturbation
Association: gene-drug perturbation associations by differential expression of gene following drug perturbation
Measurement: gene expression by RNA-seq

Increased expression (140):
TIMM8B, MYL2, RPLP2, RPS18, LSM7, RPL18A, MYL6, RPS21, RPS15, ELOB, EIF5AL1, ATP5ME, KRT17, RPS5, RPL18, RPL28, RPL37A, RPS16, RPS11, SPCS1, RPL36A-HNRNPH2, UBB, RPL38, NDUFA3, NDUFB10,
COX8A, C19orf33, SNRPB, TNNT1, LGALS1, COX6B1, PHPT1, ZNF90, UBA52, C12orf57, MRPL34, ROMO1, EIF3G, APRT, COX5B, GPS2, PAXX, POLR2I, WDR46, NT5DC2, RPS28, NT5C, RPS19, NDUFB7, POLR2L,
SCO2, FOXP1, DAD1, GAPDH, RPS27, C19orf81, MRPL52, TIMP1, DPM3, RPS9, NME1, POP5, NDUFA11, PPIC, ARL2, SNRPA, TBCB, METTL26, MPG, SCYL1, TLCD1, MVP, PPDPF, SNRPD2, ANAPC11,
RPL27, SSNA1, ECI1, RPL35, S100A9, EGR4, PDXK, RABAC1, FAU, TNNI3, CCT7, PPP4C, RPS3, PSMD12, GALK1, MRPL14, COMMD4, YDJC, CENPM, RPL15, YBX1, IMPDH2, ALDH7A1, PINX1, FKBP2,
UQCC2, HMGA1, TUFM, SSR4, VPS28, GADD45GIP1, TMEM9, TAGLN, CST3, BLVRB, NAXE, ACAP1, UQCR10, BOLA2B, LMNA, POP7, UQCR11, CHCHD5, TMSB10, SRMS, MRPS34, PYCR1, SELENOM, POLR2J, NF2,
ZNHIT1, MRPL13, MYL9, NHP2, TPM2, RUVBL2, CORO1B, LOC112694756, NDUFA13, ACD, RYR2, RPL41, UQCC3, CCNI, RAG1

Decreased expression (184):
CDC25A CHSY1 RANBP9 TCF7L2 CAPN10 HIRA RAN MAGED1 ZFAND6 SRP9 TCAIM WSB1 CALCOCO2 THAP12 POU2F1 SUN1 MCM3 CDH2 SERPINA1 C11orf58 MCU MTHFSD PRIM1 ARPC2 EPDR1
TPT1 TRIAP1 KLHL36 TUBB6 IFT57 SMC4 KCMF1 B2M LRRC58 SRSF3 NEFL CLTC HNRNPD LPGAT1 ZNF189 YBX3 TLNRD1 RALA COA4 CHAF1B VOPP1 RAPH1 STARD7 TBC1D31 CCT6A
ROCK2 DERPC KPNA3 LNP1 CLPTM1L SH3GLB2 SIAH2 PNMA1 NCBP1 SLC25A17 ZNF74 LSM5 TBCCD1 SELENOT MRS2 SSBP3 ZNF641 TTC31 SELENOF RPS6KA3 NEK2 C12orf75 ZCCHC17 EZH2 CDK2AP1
EID1 RRBP1 CPA4 CSNK1G1 PKIB CWC15 MPHOSPH9 DDX17 TARDBP TXNL4A MOCS2 MRPS10 FAR1 SYCE1L FOXJ2 RHEB AKIRIN2 RHOB CKAP2 STARD3NL LAPTM4B MFN2 NAA50 GNAI3 NSUN2
STMN1 RNF38 SART3 NSF BIRC5 RTF1 CCNC QKI MBTPS1 SFXN1 SRPK2 SDAD1 EML4 DEPDC1 BOD1 SLBP EZH1 INSIG1 DDX23 SEPTIN11 SYTL2 CDCA8 FOXF2 LPIN1 TYMS
KIF20B SEL1L SLC25A40 TBC1D5 UBE2D4 PCID2 CMTM3 RBSN DDX6 MRFAP1 HINT1 SPARC PPP4R3B KLF3 PEBP1 CDK2 SLC39A14 SLC2A11 PWWP2A BMPR2 FBXW7 HNRNPF SLC25A21 TRIM16 ORC4
FAM3C LUZP1 KANSL2 PPFIA1 VAMP7 PCBP1 EIF2AK1 NR1D2 PBRM1 ALPK2 DHRS2 RNF149 LAPTM4A ARG2 CRKL PIGN NUP214 TIGAR LMO7 CCDC77 ATG5 HSP90AB1 ENY2 TMEM271 YAP1
CFL2 TMED2 MOB1A BBS4 TUSC3 DDB2 C9orf85 GID8 YWHAH
